Gene list: Bifunctional Myc-Regulated Encoding Aif GSE128998 1
Species: Homo sapiens
Database: Enrichr library RNAseq Automatic GEO Signatures Human
Study: GSE128998
Set type: genes differentially expressed between conditions of a GEO RNA-seq study

Up-regulated or higher (250):
GOLGA2, S100A10, TMEM191A, ANKHD1, PGPEP1, H2AX, SYNGR3, MIDN, HOXB7, AMMECR1, THUMPD1, AC010970.2, MFSD1, FAM133DP, SMC2, QTMAN, RAB26, TCEAL3, CRCP, DPM3, HMOX1, CTCF, TIMP1, CRX, TMEM191B,
PCOLCE, LNPK, PTPN11, CCDC69, NBPF25P, ST3GAL5, ACAP3, TTYH2, LIMA1, LGALS3, REST, TBC1D8B, IGHVII-30-43, SLC17A5, KPNA6, WIPI1, CNFN, PABPN1, USHBP1, RB1CC1, PKN2, PNKD, ATRX, RP5-1187M17.10, ACSF2,
COL6A1, AP003068.18, SLC4A7, AP1S1, TRIM2, ANKRD36, RPS6P20, ZNF773, VGF, STAG3L2, EMC3-AS1, TAGLN2, KPNA4, RP11-87C12.2, BAK1, NAV3, ATP6V1A, HOXA5, NAA15, FMC1, SPINK9, H2BC5, ITM2C, GPX8, ID3,
NUCKS1, BRD10, ANKRD36B, GOLGA4, ZSCAN18, H2AC6, GPR155, ISG15, COLEC12, KCNK6, TUBB3, DNAJC1, KIF5B, KIAA0319L, CAP1, ANKRD18A, ZNF506, MYO9A, SMIM14, PRR11, AKAP6, ELP6, TDG, KREMEN1, CCNI,
SGO2, TST, RNF145, SLC67A1, CTD-2021K4.1, IL11, BTBD7P1, P3H4, IBTK, FRG1HP, LIN7B, AKR1B1, CCDC88A, NINJ2, DSTYK, KIF21A, DYNC1LI2, DHX29, SCN3B, SLC25A36, STAP2, ZFHX3, YTHDC2, EFNA4, KTN1,
RND2, IL27RA, ASB13, ORAI1, CARD9, ST3GAL4, TCAF1, LPP, ZNF225, ANKRD36C, MPC1, PDCD7, EML4, RP11-134F2.8, ANKRD26, UBE2Q2P1, ARHGAP12, CDK9, BUD23, DACT3, SHROOM1, UBN2, ABCB6, THAP12, ASXL2,
GFPT2, NR2F2, UBXN4, CRIP2, G6PC3, EEA1, AC241585.1, DISP2, OPRL1, LSG1, ABCA13, ID1, SLC12A9, ZNF439, TCTA, SRRM1, RAD23A, SLC26A2, PRRC2C, ZNF557, CAPZA1, ANKIB1, KIFAP3, SERPINB1, GSTK1,
SBNO1, GRAMD1B, ATAD2, RBMX2, GDPD1, LILRB5, MTPN, RP11-465B22.3, CCDC144BP, RP11-124L9.2, PPP1R9A, SLC11A1, ZNF793, CMBL, SULT1A3, KIF3A, RARS1, HOXC8, AKAP9, B3GALT1, AHCYL1, TLK1, NKIRAS2, CES2, KDM5A,
FIBCD1, ADAMTSL3, POLR2J3, PLIN3, GALM, ABCA17P, SERF1B, RSKR, RPL12P12, PEBP1, NEDD4, ARID4B, HPCAL1, MARK2, LIN28A, THRAP3, TMEM9, AC240274.1, FRG1BP, MT-ND3, MINDY2, PGM2L1, ATG16L2, DHTKD1, ZNF3,
LNPEP, AP000769.1, SSB, MAGED1, BAZ2B, HAMP, FAM217B, ROCK1, DDX17, FAM174B, SRPK2, C5orf63, IDH1, ACAA1, U47924.6, ITGAX, HOOK2, SAMD4B, MT-ND5, SMC4, MTDH, KDELR3, MT-ND6, ZNFX1, TP53I3

Down-regulated or lower (250):
ABHD5, AC241377.1, ACP7, ACSL3, ADCY3, AFG3L1P, AGTRAP, AIFM2, AKAP12, AKT3, AMOTL2, ANKH, ANP32B, ANXA7, APOBEC3B, ARHGAP11A, ARHGAP29, ARIH2, ARPC5, ATF3, ATP6V1C2, ATRN, AUNIP, AXL, BLM,
BMS1P22, CALD1, CALR, CBLB, CBLL1, CBX3, CCDC190, CCN1, CCN2, CCNB2, CD44, CD72, CDCA7, CDK6, CDKN2B, CDT1, CENPH, CH17-431G21.1, CHAF1B, CHRAC1, CHRNB1, CKS1B, COMMD2, CTSC, CYCS,
DCLRE1B, DDIT3, DDIT4, DERL3, DHFR, DSE, DTWD1, DUSP1, DUSP6, DUT, EARS2, EBNA1BP2, EEF1AKMT2, EGR1, ELL2, ELP4, EMC9, EPB41L1, EWSR1, EXOSC8, FAM227B, FAR2, FBXO8, FH, FHL2,
FIP1L1, FKBP5, FOXD1, FUS, GADD45A, GADD45B, GINS2, GOLM1, GPAT3, GPN3, GSPT2, GTF2H2, GTPBP10, GZF1, H1-10, H2BC9, HACL1, HAUS7, HEG1, HEXB, HIVEP2, HMGB1, HMGB2, HNRNPA3, HNRNPD,
HNRNPDL, HNRNPH3, HPRT1, ICMT, IRF2, IRF2BP2, IRX2, ITFG2, ITM2B, ITPRIP, KARS1, KDELR2, KIRREL1, KLHDC2, KRTAP2-3, LARS2, LIF, MACROH2A1, MAN2A2, MAP2K1, MASTL, MBD2, MCL1, MCM4, MCMDC2,
MCUB, MEF2D, METTL5, MICAL2, MIEF2, MLX, MND1, MYBL2, MYL9, MYO19, NAGA, NASP, NCAPG2, NCAPH, NCOA6, NELFE, NGRN, NME6, NPIPA1, NRAS, NSUN5, NSUN5P2, NT5C, NUDT4, NUF2,
NUMBL, NUP98, NUS1, OAZ1, ODC1, PAXIP1, PDIA4, PGK1, PHLDA1, PIGP, PIP5K1A, PPDPF, PPP1R3B, PRDM8, PRG4, PROSER1, PSAP, PVR, RAB1A, RAB3IP, RAB4A, RAB5C, RABGGTB, RALA, RANBP1,
RANBP9, RBM3, RCC1, RCHY1, RFX5, RGS4, RHEB, RMND1, RNASEH2B, RNASEH2C, RNF169, RNFT1, RPL17-C18orf32, RPL36A, RPL4, RPLP1, RPS18, RRM2, SBDS, SELENOF, SEMA3D, SEPTIN2, SKA3, SLC19A2, SLC25A4,
SLC44A2, SP2, SPIDR, SPNS2, SPRY4, SRF, SRFBP1, SRSF7, SS18, SSTR2, SYNCRIP, TAF12, TAF5L, TCF3, TIFA, TIMM21, TIMM9, TMEM39A, TPX2, TRIM8, TROAP, TTC4, TUBA1B, TUBA1C, TVP23A,
TXNRD2, TYMS, UBA2, UBALD2, UBE2D2, UBE2F, UBE3C, UPP1, UQCRC2, VASN, VOPP1, VPS26A, WBP11, WDR73, WRNIP1, XPC, YARS2, YWHAE, ZBTB14, ZDHHC7, ZNF384, ZNF609, ZNF695, ZNHIT3, ZWINT
